IMPDH2
Homo sapiens, Harmonizome dataset CM4AI KOLF21J CRISPRi Gene Perturbation Atlas

IMP (inosine 5'-monophosphate) dehydrogenase 2. This gene encodes the rate-limiting enzyme in the de novo guanine nucleotide biosynthesis. It is thus involved in maintaining cellular guanine deoxy- and ribonucleotide pools needed for DNA and RNA synthesis. The encoded protein catalyzes the NAD-dependent oxidation of inosine-5'-monophosphate into xanthine-5'-monophosphate, which is then converted into guanosine-5'-monophosphate. This gene is up-regulated in some neoplasms, suggesting it may play a role in malignant transformation. [provided by RefSeq, Jul 2008] (NCBI Entrez Gene Database, 3615)

Set type: gene perturbation
Association: gene-gene perturbation associations by differential expression of gene A following perturbation of gene B
Measurement: gene expression by RNA-seq

Increased expression (302):
PCDHA2, NANOS3, PCDHB7, TNNI2, DGAT2L6, UPB1, ECEL1, TCHH, TBX15, CABS1, GJB3, KCNJ8, KCNJ4, SLC16A8, PLIN1, CD19, CD300LG, TMEM229A, CD300E, CYP26C1, CFHR3, GJA4, SLC6A18, CFAP70, LAX1,
FGF20, MS4A4E, ALOX15, KLRK1, FOLR3, XCL1, ASPG, HBM, MMP20, ATOH1, CDRT15, ITIH6, SLC22A6, NR4A2, SMCO3, OR5A1, CYGB, CD34, PITX2, VPREB3, CHL1, PSCA, SFXN3, DIRAS3, SLC23A3,
HCRTR2, ARSF, ARHGEF15, CXCL1, C3orf22, PRODH, C1orf146, TDRD9, MS4A15, ELOVL3, IRX1, CIMIP2B, VXN, AJM1, CRACDL, CBLIF, DEPP1, MYOCOS, EPOP, DERPC, ANGPTL8, H2BC1, NECTIN4, TMOD4, HAO2,
GARIN1A, H2BW2, SAXO5, SPATA31H1, ZC3H11C, LY6S, SMIM32, DPEP2NB, WASL-DT, CPNE8-AS1, OOSP4B, LOC124904542, LOC124903372, C20orf204, RHEX, C3AR1, ALX3, DNAAF1, GLIPR1L2, EXOC3L4, INSRR, PRR19, MC1R, MYH15, TLR5,
TMEM236, LIX1, FCGR2A, DAO, CCR6, CCDC17, PGLYRP3, PABPC1L2A, FMOD, C1QTNF9B, LMNTD1, TMPRSS7, PROZ, CYP4F8, FCMR, TSPAN1, FAM228A, ABO, GATA3, GPR132, FRK, KLHL33, ANKRD62, EFCAB9, GPR12,
SYNE3, BTNL3, ANKRD63, DGCR6, SCML4, SLC32A1, GOLGA6A, CD244, COX6A2, EMP1, MUCL1, LMOD2, CSTA, CEBPE, CMTM2, P2RX7, OR9Q1, DCAF12L1, PCDHGB2, GAGE10, NIM1K, CLIC5, MR1, HAMP, CNTF,
RNF112, F13B, OPRK1, LMOD3, MUC16, BCL2L15, IFI35, RGS8, FLRT3, RIBC1, MYLK2, NMBR, MSMP, CITED1, KCNA5, ESPNL, PCDHAC2, GBX2, LRRC24, IZUMO1R, CA5A, LYL1, HOPX, ZCCHC12, KLK7,
CFAP47, LRRC19, SAMD5, C8G, BEAN1, CTXN2, MESP1, FGR, MORN5, GPR61, SIDT1, NLRP3, GLT6D1, CD8B, ICAM4, RTN4RL1, FOXP3, TMEM45B, C4BPA, TMPRSS13, A1CF, IFNK, PADI3, ZPLD1, ADAM29,
UNC13C, TRAF3IP3, MEIOB, LANCL3, ADGRF1, IL12A, NUTM2D, PRSS51, PSORS1C1, LPAR5, CALML5, KLHL31, NRP1, PNMA8A, SBF2, SLC39A6, ARRDC4, DNAH6, CRYM, DHX36, ATP5PD, DCLRE1B, DPP7, MUC1, FAM209B,
PSD2, REC114, TLCD1, ARMCX4, SLC7A11, GTSF1, CCDC163, WBP2NL, CLEC19A, TMEM70, PSD3, KLF3, PRRT2, TOMM40, IRX3, SCNN1G, KLHL42, RBM4, MCU, MYCBPAP, AGBL5, NOL7, FAM81A, THUMPD3, RDX,
LEMD1, KLHL20, FAM117B, CPSF6, MED10, ANXA6, TK1, STMN1, CSNK2B, PCOLCE2, CLEC16A, GLIPR1L1, NECAB2, LYPD1, CPNE4, S100A4, DPF1, GPATCH11, FABP3, BRI3, SZRD1, H2BC7, FAM50A, TEAD4, LTN1,
CACNG4, MPZL1, SULF2, CAT, GPC2, NLGN4X, STX10, EIF3G, LZTS3, SH2D3C, DGCR2, LLGL2, NRTN, NPL, POLR2J, ZNF283, MXD3, UTP11, ATP6V1F, MRPL42, MORN2, CNPPD1, PDE3A, ARG2, PEBP1,
PIP5KL1, NIBAN2

Decreased expression (107):
- DEGS2 (delta 4-desaturase, sphingolipid 2)
- ACSL1 (acyl-CoA synthetase long chain family member 1)
- FNDC7 (fibronectin type III domain containing 7)
- CSF1 (colony stimulating factor 1)
- ANO9 (anoctamin 9)
- ABCC11 (ATP binding cassette subfamily C member 11)
- GABRQ (gamma-aminobutyric acid type A receptor subunit theta)
- ADTRP (androgen dependent TFPI regulating protein)
- PAX6 (paired box 6)
- CEP295NL (CEP295 N-terminal like)
- CORT (cortistatin)
- BRINP2 (BMP/retinoic acid inducible neural specific 2)
- CYP2C8 (cytochrome P450 family 2 subfamily C member 8)
- ABCG5 (ATP binding cassette subfamily G member 5)
- ZNF222 (zinc finger protein 222)
- PRDM16 (PR/SET domain 16)
- SERTM1 (serine rich and transmembrane domain containing 1)
- ST18 (ST18 C2H2C-type zinc finger transcription factor)
- ISLR2 (immunoglobulin superfamily containing leucine rich repeat 2)
- HCRTR1 (hypocretin receptor 1)
- OR2A42 (olfactory receptor family 2 subfamily A member 42)
- PCDHA1 (protocadherin alpha 1)
- GPR82 (G protein-coupled receptor 82)
- SPHKAP (SPHK1 interactor, AKAP domain containing)
- GDPD4 (glycerophosphodiester phosphodiesterase domain containing 4)
- SMIM17 (small integral membrane protein 17)
- MEOX2 (mesenchyme homeobox 2)
- OR52N2 (olfactory receptor family 52 subfamily N member 2)
- OVGP1 (oviductal glycoprotein 1)
- DOK2 (docking protein 2)
- OAZ3 (ornithine decarboxylase antizyme 3)
- ADAM32 (ADAM metallopeptidase domain 32)
- DCLK3 (doublecortin like kinase 3)
- PTPRO (protein tyrosine phosphatase receptor type O)
- EVA1B (eva-1 homolog B)
- AP1AR (adaptor related protein complex 1 associated regulatory protein)
- ZNF267 (zinc finger protein 267)
- RASIP1 (Ras interacting protein 1)
- IMPDH2 (inosine monophosphate dehydrogenase 2)
- SLC38A1 (solute carrier family 38 member 1)
- ALAS1 (5'-aminolevulinate synthase 1)
- LIMS2 (LIM zinc finger domain containing 2)
- MCUB (mitochondrial calcium uniporter dominant negative subunit beta)
- SLC25A20 (solute carrier family 25 member 20)
- SLC12A4 (solute carrier family 12 member 4)
- B4GALT7 (beta-1,4-galactosyltransferase 7)
- NDUFA8 (NADH:ubiquinone oxidoreductase subunit A8)
- RPL21 (ribosomal protein L21)
- PDGFB (platelet derived growth factor subunit B)
- SGSH (N-sulfoglucosamine sulfohydrolase)
- A4GALT (alpha 1,4-galactosyltransferase (P1PK blood group))
- ATAD3C (ATPase family AAA domain containing 3C)
- FAM222A (family with sequence similarity 222 member A)
- HID1 (HID1 domain containing)
- SMAD7 (SMAD family member 7)
- NUDCD1 (NudC domain containing 1)
- PSME3 (proteasome activator subunit 3)
- NPEPPS (aminopeptidase puromycin sensitive)
- NCKIPSD (NCK interacting protein with SH3 domain)
- KCNJ12 (potassium inwardly rectifying channel subfamily J member 12)
- CASP2 (caspase 2)
- LY6E (lymphocyte antigen 6 family member E)
- CLCC1 (chloride channel CLIC like 1)
- KIAA1958 (KIAA1958)
- RYK (receptor like tyrosine kinase)
- KCNMB4 (potassium calcium-activated channel subfamily M regulatory beta subunit 4)
- CADM3 (cell adhesion molecule 3)
- HADH (hydroxyacyl-CoA dehydrogenase)
- TTC31 (tetratricopeptide repeat domain 31)
- AHRR (aryl hydrocarbon receptor repressor)
- CEP170 (centrosomal protein 170)
- GABRG1 (gamma-aminobutyric acid type A receptor subunit gamma1)
- CCDC110 (coiled-coil domain containing 110)
- PITPNB (phosphatidylinositol transfer protein beta)
- TMEM102 (transmembrane protein 102)
- DNAI2 (dynein axonemal intermediate chain 2)
- TMBIM4 (transmembrane BAX inhibitor motif containing 4)
- STARD9 (StAR related lipid transfer domain containing 9)
- TMCO4 (transmembrane and coiled-coil domains 4)
- MYL12B (myosin light chain 12B)
- APOO (apolipoprotein O)
- ZNF527 (zinc finger protein 527)
- TOGARAM2 (TOG array regulator of axonemal microtubules 2)
- CYP39A1 (cytochrome P450 family 39 subfamily A member 1)
- APRT (adenine phosphoribosyltransferase)
- NBPF3 (NBPF member 3)
- MUS81 (MUS81 structure-specific endonuclease subunit)
- MPI (mannose phosphate isomerase)
- NFKB2 (nuclear factor kappa B subunit 2)
- PLPP5 (phospholipid phosphatase 5)
- KATNA1 (katanin catalytic subunit A1)
- MAVS (mitochondrial antiviral signaling protein)
- HLCS (holocarboxylase synthetase)
- UPF2 (UPF2 regulator of nonsense mediated mRNA decay)
- PPP2R2C (protein phosphatase 2 regulatory subunit Bgamma)
- GFOD1 (Gfo/Idh/MocA-like oxidoreductase domain containing 1)
- WDR82 (WD repeat domain 82)
- SLC26A3 (solute carrier family 26 member 3)
- RC3H1 (ring finger and CCCH-type domains 1)
- KLHL36 (kelch like family member 36)
- ZFP69B (ZFP69 zinc finger protein B)
- ZNF736 (zinc finger protein 736)
- POLA1 (DNA polymerase alpha 1, catalytic subunit)
- ERCC4 (ERCC excision repair 4, endonuclease catalytic subunit)
- ZNF548 (zinc finger protein 548)
- PDS5A (PDS5 cohesin associated factor A)
- ZFYVE26 (zinc finger FYVE-type containing 26)
